# zuclopenthixol-7356

Organism: Homo sapiens
Source: Harmonizome dataset CMAP Signatures of Differentially Expressed Genes for Small Molecules
Set type: small molecule perturbation
Association: gene-small molecule associations by differential expression of gene following small molecule perturbation
Measurement: gene expression by microarray

Increased expression (99):
- SRCAP (Snf2 related CREBBP activator protein)
- KCNJ1 (potassium inwardly rectifying channel subfamily J member 1)
- ZFX (zinc finger protein X-linked)
- IRF9 (interferon regulatory factor 9)
- STX5 (syntaxin 5)
- ELOVL5 (ELOVL fatty acid elongase 5)
- KHDRBS2 (KH RNA binding domain containing, signal transduction associated 2)
- CGA (glycoprotein hormones, alpha polypeptide)
- RELB (RELB proto-oncogene, NF-kB subunit)
- SLCO4C1 (solute carrier organic anion transporter family member 4C1)
- ARFGAP3 (ARF GTPase activating protein 3)
- CEACAM5 (CEA cell adhesion molecule 5)
- RO60 (Ro60, Y RNA binding protein)
- ATF3 (activating transcription factor 3)
- INSIG1 (insulin induced gene 1)
- FN1 (fibronectin 1)
- AQP3 (aquaporin 3 (Gill blood group))
- PDE4DIP (phosphodiesterase 4D interacting protein)
- ERCC2 (ERCC excision repair 2, TFIIH core complex helicase subunit)
- MFGE8 (milk fat globule EGF and factor V/VIII domain containing)
- OSGIN1 (oxidative stress induced growth inhibitor 1)
- CNOT4 (CCR4-NOT transcription complex subunit 4)
- CD6 (CD6 molecule)
- ADGRG1 (adhesion G protein-coupled receptor G1)
- PAX2 (paired box 2)
- EGFR (epidermal growth factor receptor)
- DVL2 (dishevelled segment polarity protein 2)
- MAGEA3 (MAGE family member A3)
- LONRF3 (LON peptidase N-terminal domain and ring finger 3)
- IFIT1 (interferon induced protein with tetratricopeptide repeats 1)
- RECQL5 (RecQ like helicase 5)
- KIDINS220 (kinase D interacting substrate 220)
- CACNA1H (calcium voltage-gated channel subunit alpha1 H)
- DDIT4 (DNA damage inducible transcript 4)
- TLK1 (tousled like kinase 1)
- RND1 (Rho family GTPase 1)
- TGFB1 (transforming growth factor beta 1)
- CEMIP (cell migration inducing hyaluronidase 1)
- PDE8B (phosphodiesterase 8B)
- OASL (2'-5'-oligoadenylate synthetase like)
- DHRS2 (dehydrogenase/reductase 2)
- SOX9 (SRY-box transcription factor 9)
- SPSB3 (splA/ryanodine receptor domain and SOCS box containing 3)
- KLHL24 (kelch like family member 24)
- TRIM2 (tripartite motif containing 2)
- LPIN1 (lipin 1)
- S100A11 (S100 calcium binding protein A11)
- HMGCR (3-hydroxy-3-methylglutaryl-CoA reductase)
- GSTP1 (glutathione S-transferase pi 1)
- ZSCAN32 (zinc finger and SCAN domain containing 32)
- THBS3 (thrombospondin 3)
- TMEM212 (transmembrane protein 212)
- JUN (Jun proto-oncogene, AP-1 transcription factor subunit)
- CCNG2 (cyclin G2)
- ICAM1 (intercellular adhesion molecule 1)
- RPGRIP1L (RPGRIP1 like)
- PMAIP1 (phorbol-12-myristate-13-acetate-induced protein 1)
- LDLR (low density lipoprotein receptor)
- MAFF (MAF bZIP transcription factor F)
- ZNF821 (zinc finger protein 821)
- DUSP4 (dual specificity phosphatase 4)
- ITPR1 (inositol 1,4,5-trisphosphate receptor type 1)
- WIPI1 (WD repeat domain, phosphoinositide interacting 1)
- FBXO21 (F-box protein 21)
- FLJ42627 (uncharacterized LOC645644)
- IRS2 (insulin receptor substrate 2)
- CHAC1 (ChaC glutathione specific gamma-glutamylcyclotransferase 1)
- DCTN1 (dynactin subunit 1)
- ATAT1 (alpha tubulin acetyltransferase 1)
- OAS1 (2'-5'-oligoadenylate synthetase 1)
- TSC22D3 (TSC22 domain family member 3)
- SAT1 (spermidine/spermine N1-acetyltransferase 1)
- CRYBG2 (crystallin beta-gamma domain containing 2)
- FAM169A (family with sequence similarity 169 member A)
- IFI6 (interferon alpha inducible protein 6)
- UBXN6 (UBX domain protein 6)
- SLC25A21 (solute carrier family 25 member 21)
- IFI35 (interferon induced protein 35)
- SNCA (synuclein alpha)
- ETV5 (ETS variant transcription factor 5)
- PRSS53 (serine protease 53)
- SLC7A11 (solute carrier family 7 member 11)
- GBP1 (guanylate binding protein 1)
- ENTREP1 (endosomal transmembrane epsin interactor 1)
- PHLDA1 (pleckstrin homology like domain family A member 1)
- HMGCS1 (3-hydroxy-3-methylglutaryl-CoA synthase 1)
- DYRK3 (dual specificity tyrosine phosphorylation regulated kinase 3)
- HIC2 (HIC ZBTB transcriptional repressor 2)
- ASCL1 (achaete-scute family bHLH transcription factor 1)
- DDIT3 (DNA damage inducible transcript 3)
- AKR1C1 (aldo-keto reductase family 1 member C1)
- ISG20 (interferon stimulated exonuclease gene 20)
- UTP18 (UTP18 small subunit processome component)
- TRIM29 (tripartite motif containing 29)
- APC (APC regulator of Wnt signaling pathway)
- MYOF (myoferlin)
- PLPP3 (phospholipid phosphatase 3)
- DSCAM (DS cell adhesion molecule)
- TNFAIP3 (TNF alpha induced protein 3)

Decreased expression (100):
A4GALT, ACADSB, ADAP2, ADGRE5, ALG12, ANKEF1, ANKZF1, AOPEP, ASPHD1, AXIN1, BACE1, BAHCC1, BMP4, C10orf95, CASZ1, CCDC69, CCNE1, CD82, CHRM3, COG4, CRADD, CUL9, CYP1A1, CYP26A1, DNALI1,
DUSP13B, ELSPBP1, FAM110B, FBXO22, FRS2, GAA, GAREM1, GDAP1, GHR, GSTCD, H1-4, H4C4, HTR1E, IFNAR1, KIF13B, KLHL25, KLK5, KYAT1, LOC730101, MAP3K6, MATK, MBTPS2, MITF, MYBBP1A, NEO1,
NPFFR1, NPIPB15, NPY1R, OPA3, OR7E156P, PDZRN3, PIK3R2, PLEKHM2, PPT2, PRR15L, RANBP17, RHBDF2, RIPK1, RNF25, RPAP2, RPL13P5, RTL10, SCHIP1, SGTA, SIX1, SKA1, SLC35C1, SLC5A2, SLC7A9, SLC9A2,
SOBP, SP1, SPAG7, SREK1IP1, SUPT3H, SUV39H1, TAB1, TBL1XR1, TBX19, TESPA1, TGFB3, THOP1, TMEM53, TUBG2, TUT1, TXNL4B, VPS33A, WDR76, WDR91, ZNF219, ZNF318, ZNF428, ZNF506, ZNF606, ZSCAN26
